Set: Ixazomib citrate_A498
Species: Homo sapiens
Database: Harmonizome dataset Tahoe Therapeutics Tahoe 100M Perturbation Atlas
Description: Ixazomib citrate perturbation in A498 cell line (Tahoe Therapeutics)
Set type: drug perturbation
Association: gene-drug perturbation associations by differential expression of gene following drug perturbation
Measurement: gene expression by RNA-seq

Increased expression (100):
- HSPB1 (heat shock protein family B (small) member 1)
- FRMD4A (FERM domain containing 4A)
- HSP90AA1 (heat shock protein 90 alpha family class A member 1)
- MYH9 (myosin heavy chain 9)
- KCNMA1 (potassium calcium-activated channel subfamily M alpha 1)
- NAV2 (neuron navigator 2)
- ASPH (aspartate beta-hydroxylase)
- HSP90AB1 (heat shock protein 90 alpha family class B member 1)
- UBC (ubiquitin C)
- GPC6 (glypican 6)
- MSN (moesin)
- ABCA1 (ATP binding cassette subfamily A member 1)
- HSPH1 (heat shock protein family H (Hsp110) member 1)
- SEPTIN9 (septin 9)
- SPTBN1 (spectrin beta, non-erythrocytic 1)
- PLOD2 (procollagen-lysine,2-oxoglutarate 5-dioxygenase 2)
- NRIP1 (nuclear receptor interacting protein 1)
- UBXN4 (UBX domain protein 4)
- PPP1R15A (protein phosphatase 1 regulatory subunit 15A)
- PLK2 (polo like kinase 2)
- VCL (vinculin)
- ERRFI1 (ERBB receptor feedback inhibitor 1)
- GIGYF2 (GRB10 interacting GYF protein 2)
- SKAP2 (src kinase associated phosphoprotein 2)
- EXOC4 (exocyst complex component 4)
- ARRDC3 (arrestin domain containing 3)
- PDLIM5 (PDZ and LIM domain 5)
- ZBTB20 (zinc finger and BTB domain containing 20)
- RAI14 (retinoic acid induced 14)
- DOCK5 (dedicator of cytokinesis 5)
- PDE4D (phosphodiesterase 4D)
- GOLGB1 (golgin B1)
- APLP2 (amyloid beta precursor like protein 2)
- APOL1 (apolipoprotein L1)
- RND3 (Rho family GTPase 3)
- EIF2AK1 (eukaryotic translation initiation factor 2 alpha kinase 1)
- VPS13B (vacuolar protein sorting 13 homolog B)
- NFE2L1 (NFE2 like bZIP transcription factor 1)
- PAX8 (paired box 8)
- UACA (uveal autoantigen with coiled-coil domains and ankyrin repeats)
- IMMP2L (inner mitochondrial membrane peptidase subunit 2)
- MACF1 (microtubule actin crosslinking factor 1)
- TGFB2 (transforming growth factor beta 2)
- NDRG1 (N-myc downstream regulated 1)
- TPM3 (tropomyosin 3)
- HSPA8 (heat shock protein family A (Hsp70) member 8)
- FNIP1 (folliculin interacting protein 1)
- HSPA1A (heat shock protein family A (Hsp70) member 1A)
- LOXL2 (lysyl oxidase like 2)
- P3H2 (prolyl 3-hydroxylase 2)
- RAD51B (RAD51 paralog B)
- TTC3 (tetratricopeptide repeat domain 3)
- DST (dystonin)
- HADHA (hydroxyacyl-CoA dehydrogenase trifunctional multienzyme complex subunit alpha)
- EXT1 (exostosin glycosyltransferase 1)
- SLC5A3 (solute carrier family 5 member 3)
- TLN1 (talin 1)
- SMAD3 (SMAD family member 3)
- EGFR (epidermal growth factor receptor)
- ZFP36L1 (ZFP36 like 1 zinc finger CCCH-type)
- GBE1 (1,4-alpha-glucan branching enzyme 1)
- PTGES3 (prostaglandin E synthase 3)
- ANXA1 (annexin A1)
- FRMD5 (FERM domain containing 5)
- ZFAND5 (zinc finger AN1-type containing 5)
- IGFN1 (immunoglobulin like and fibronectin type III domain containing 1)
- AGAP1 (ArfGAP with GTPase domain, ankyrin repeat and PH domain 1)
- ZCCHC7 (zinc finger CCHC-type containing 7)
- BHLHE40 (basic helix-loop-helix family member e40)
- HNRNPA2B1 (heterogeneous nuclear ribonucleoprotein A2/B1)
- EHBP1 (EH domain binding protein 1)
- TMF1 (TATA element modulatory factor 1)
- SLC35F3 (solute carrier family 35 member F3)
- CRYAB (crystallin alpha B)
- SERPINH1 (serpin family H member 1)
- TFPI (tissue factor pathway inhibitor)
- TAPBP (TAP binding protein)
- DAPK1 (death associated protein kinase 1)
- RUNX1 (RUNX family transcription factor 1)
- DNAJB1 (DnaJ heat shock protein family (Hsp40) member B1)
- AKAP12 (A-kinase anchoring protein 12)
- SCFD2 (sec1 family domain containing 2)
- EPRS1 (glutamyl-prolyl-tRNA synthetase 1)
- BAG3 (BAG cochaperone 3)
- NEDD4 (NEDD4 E3 ubiquitin protein ligase)
- TANC2 (tetratricopeptide repeat, ankyrin repeat and coiled-coil containing 2)
- SMYD3 (SET and MYND domain containing 3)
- CHD9 (chromodomain helicase DNA binding protein 9)
- PSMA5 (proteasome 20S subunit alpha 5)
- GOLGA3 (golgin A3)
- GCC2 (GRIP and coiled-coil domain containing 2)
- COL5A1 (collagen type V alpha 1 chain)
- CADPS2 (calcium dependent secretion activator 2)
- VCP (valosin containing protein)
- LRBA (LPS responsive beige-like anchor protein)
- CHST11 (carbohydrate sulfotransferase 11)
- MYOF (myoferlin)
- HERC4 (HECT and RLD domain containing E3 ubiquitin protein ligase 4)
- BICD1 (BICD cargo adaptor 1)
- CENPF (centromere protein F)

Decreased expression (100):
GAPDH VIM TMSB10 HSPA5 AKR1B1 IGFBP3 POTEF PABPC1 ICAM1 FTH1 FTL RPLP1 PKM G0S2 GDF15 HSP90B1 PFN1 RPL23 CSF1 RHEB YWHAZ PTMA CXCL8 B2M RPS6
RPS20 RPS24 NAMPT NFKBIA HMGB1 RPL28 RPS5 TPT1 EIF1 CADM1 EEF2 RAB1A CD70 TAGLN2 S100A10 ZFAND3 RPL35A RPL8 LMNA MARCKS RPL19 TKT P4HB SPARC RPL30
CTSD RPS19 RAB2A MT2A GNAS RPLP2 USP3 RPS8 HLA-B RALA VDAC1 CXCL3 EPS8 DENND2B ANKRD33B TUBA1B RPS4X ACTG1 UGCG SPAG9 LOC112694756 RPS16 RPL34 CHCHD2 NAP1L1
RPL12 WAC S100A6 DENND4A RPLP0 RPL27A CA12 EIF4A1 ARF1 LGALS1 CXXC1 LITAF NUCKS1 TNFRSF10B RAP1B ANXA2 QKI ATP5F1B CREB5 CD44 ABTB2 ZNF207 HLA-A RAD21 NFKBIZ
